ISYNA1
Homo sapiens, CM4AI KOLF21J CRISPRi Gene Perturbation Atlas, Harmonizome

Up-regulated genes (202):
H3C13, TMEM65, ASTL, CHL1, C2orf66, CARNS1, ORC2, GPR135, ZNF132, CD1A, CHRND, LOC124905976, GPR55, CLNK, PDYN, PLPP4, ZAR1, OAS2, B2M, DCAF8L2, OR52N4, CX3CL1, WWTR1, PADI6, TNFSF14,
WDR38, HES6, LANCL3, CPA2, PMCH, LMNB2, INIP, LRG1, SCAF8, UGT2B7, FAM9B, CST4, PROX2, SCG2, BTBD19, SEPTIN12, PARP3, TANC1, LGI2, TNNI1, SOSTDC1, PDZD9, TSPAN1, FBXW8, SCML4,
PSMA8, GLT6D1, DDA1, RHOXF2, FOXR1, PNOC, TRPC7, ERAP2, SCGN, EGR2, MYPN, DERL1, ZFR2, ASCL3, OSCAR, UBA7, MIOX, FSHR, WDR93, GDPD4, ABCA4, OR9Q1, HTR4, MGP, TNFSF15,
SHC4, RNASE11, SRPK3, AAMDC, CIMIP3, NXPE4, PCDHGB4, ANKRD30A, MS4A13, BAK1, KLRK1, SELPLG, CSF1R, IL9R, LRRN4CL, ZFP62, EBLN1, FOXI2, NXNL1, C7orf33, TAF7L, SLC6A17, SPATA3, SCRT2, CSH2,
DBX2, GPSM1, SLC1A7, PBX2, ACKR1, DDR2, CIROP, H3C12, GSTM5, SLC6A1, ACKR5, CEACAM7, ACSM4, S100A5, POTEI, CIART, KLRC1, FTL, EVPL, VSIR, SH2D3A, TMPRSS6, ADORA3, GCSAM, SLC30A4,
GALNT15, CERKL, BFSP2, SCIN, NPTN, KLK3, LOC122319696, TP73, CACNG3, OR2T8, RNASE6, TAS2R10, CATSPERH, MYADML2, MYEOV, SIGMAR1, EIF4E1B, RBMX2, KHDC1L, TNIP1, HUS1B, COMT, ISLR2, DEFB108B, S100A14,
PCDHB6, CELA3B, FAHD2A, JCHAIN, NXPE2, PLVAP, CDKN2B, CCN3, HAVCR1, NTRK1, SMC1A, NANOGNB, FAM3B, TNFSF8, GJB4, KCNS1, ELOA2, CFAP97D2, TMPRSS3, KRT15, GRAP, TUBB8, CAPN8, KCNE1, TNFRSF6B,
FAM222A, FMR1NB, KCNF1, LTB, LYRM1, SLC4A4, GDF10, NUP210L, RNF5, ITIH6, ASB4, RDH8, HDLBP, FGFRL1, SH2D1B, STK33, CHI3L2, MCTS2, MEIKIN, GH2, ZNF780B, HOATZ, PCDHA10, SPATA45, HSPB7,
ZC3H11D, ECM1
